ADRB2 knockdown 96h A549
Homo sapiens, Enrichr library L1000 Kinase and GPCR Perturbations

Set type: genes differentially expressed after knockdown, knockout, mutation or overexpression of the named gene
Resource: https://clue.io/

Up-regulated or higher (300):
AAK1, ABCA11P, ABHD14A, ADAMTS7, ADRA1A, ADRA1D, ADRB3, AFAP1, AGTR2, AKAP5, ALX3, ANGEL1, ANKMY1, APBA2, ARHGEF11, ARL2BP, ART1, ASB1, ASIP, ATP2B3, AVP, AVPR1A, B3GALT1, B3GALT2, BBS9,
BMP1, BMP10, BPY2, BTF3P11, BTN2A3P, C13ORF41, CACNA1C, CACNA1G, CALD1, CCDC33, CCKAR, CD160, CDH8, CDK13, CDK5, CDK5R2, CEBPB, CELSR3, CEMP1, CHD3, CHPF2, CHRNB4, CHRNE, CNGA3, COL19A1,
COPS7B, CRHR1, CRTC1, CRX, CTIF, CUL9, CYP2A7P1, CYP2U1, CYP3A43, CZIB, DCC, DHRS12, DIAPH2-AS1, DLC1, DLX4, DMWD, DNM1, DOCK5, DOCK9, DPYSL4, DRD3, DST, DVL3, E2F2, EHMT2,
EIF2AK1, EIF4G2, ELAC1, EPHB4, EPS15L1, ERGIC3, EXTL2, EXTL3, FAT1, FBXL18, FBXL2, FCN2, FETUB, FEZF2, FGF12, FGF21, FKRP, FSCN1, FUT9, GABARAPL3, GBX1, GDF11, GDNF, GFRA2, GLP1R,
GLRA1, GNAO1, GNRH2, GOSR2, GPR75, GPX5, GRIK1, GRK4, GRM5, GRM7, HCFC1, HEG1, HERC4, HES2, HIPK2, HR44, HRH2, HSF2BP, HTR1D, HUNK, ICA1, IDUA, IFT122, IL4, IQSEC2,
ITGB1, ITGB3, KCNAB3, KCNB1, KCNJ4, KDM4A, KIAA0408, KIAA0753, KIAA1654, KIF1A, KIF3C, KIR2DL1, KIR2DL3, KIR2DS2, KIR3DL1, KIR3DS1, KLHL35, KLRA1P, KPNA6, LAMTOR2, LIM2, LIMK1, LINC01558, LINC01963, LOC100130331,
LOC100130741, LOC100294145, LOC157562, LOC257152, LOXL2, LPAL2, LRIT1, LRTM1, LUZP2, LY6G6E, LYPLA2, LYPLA2P1, MAGEC3, MAL, MAPK4, MAPK8IP2, MASP1, MC3R, MDFI, MEGF8, MLH3, MSI1, MUSK, MYCT1, MYO3A,
NCDN, NCLN, NCOR2, NCR1, NDOR1, NEUROG2, NEUROG3, NF1, NF2, NHLH2, NIPAL3, NR5A1, NRP2, NXPH4, OPRD1, OR2B2, OR2H1, OR2H2, OR2J2, OR3A2, PACC1, PAX3, PCDHGA1, PCDHGA3, PDGFB,
PDZD7, PGAP2, PHAF1, PHF14, PHLDA3, PLEKHH3, PLPPR3, POGLUT1, PPBPP2, PPP2R2B, PPP4R4, PRKAG2, PRKAR1B, PRKCH, PRMT2, PRO2964, PROP1, PRPF31, PSG11, PSG3, PVT1, RAD51B, RARB, RGL1, RNF17,
RNF40, ROBO4, RPL7, RPS6KA6, RSU1, RTL8C, SCAMP1, SCAND2P, SCN2B, SCRN1, SEMA4F, SERPINA3, SETD2, SFT2D2, SGSM2, SHANK2, SIK2, SLC16A8, SLC38A7, SLC49A3, SLC7A5, SLIT3, SMIM2, SPATA1, SPATA6L,
SPIDR, ST20, ST8SIA2, STAB2, STARD13, SUGP1, SUPT7L, SYP, TAS2R16, TAS2R9, TAT, TBCD, TBX1, TEX13A, TMC7, TMEM222, TNFRSF13B, TNKS, TP53AIP1, TRIM46, TTLL5, U2AF2, ULBP1, ULK4, USB1,
USP22, VAMP3, VPS13B, VPS39, VPS41, WIPI2, WIZ, WNT1, WNT6, WRNIP1, YLPM1, ZBTB14, ZFP36L1, ZFTRAF1, ZMIZ2, ZNF197, ZNF211, ZNF358, ZNF419, ZNF460, ZNF484, ZNF550, ZNF749, ZNF75D, ZNF79

Down-regulated or lower (300):
NUP54 CLCN5 NOS2 CCDC85B TRIM15 PPIA KRT37 RPL41 GPR31 ARHGEF16 CLOCK DCAF17 TMEM94 ZNF263 C3orf36 BUB1 MCMBP ING2 HTR1A BRCA2 RPS14 LINC00115 RPS12 PIGA GNL3LP1
NDUFA2 TEC SLC6A6 CNTRL H3C11 RAB40C NR2C1 IPPK F2RL3 RPS15 RPS29 COA7 H2AP FASTKD2 ENOX2 PHTF2 UCP3 LRRC37BP1 OLAH NFX1 UFSP2 SLC5A12 TBX4 DDR1-DT SIM1
SPAG5 SNRK SOCS1 ABI2 RRP8 PCIF1 CYLC1 PPP1R2C IKZF4 STMN3 GRM1 CCIN H2BC13 HSPA1A RORB NEU2 KRT35 RNF31 HOXC5 TMCO1 PPP2R5A SLC25A17 PLA2G3 MED27 GSTT4
NRG2 SNX29 SLC2A2 FLJ13224 TFAP4 CDKN2D THOC5 DYRK1A NEIL3 SENP5 REN CLDN14 SLC4A5 DDX28 RAX E4F1 RHO IARS2 ZNF609 FASTKD4 PRKAA2 CNGB3 H1-5 H3C7 RPS18
NAA11 TFIP11 OSER1 KDM4D RMC1 BEST1 UGDH CCDC15 C22orf31 LPAR4 LRP8 KATNA1 RPS4X PAM16 PRODH2 RPL23A SLC13A1 SAP30BP CHERP LLGL2 PRDM5 GABRA6 KRTAP5-9 NT5C ERCC6L
DUS2 RRS1 ZBTB48 SLC4A1AP BNIP1 FBXL8 NR2C2 TRABD LOC100134713 LUZP4 KIF24 FAM204A NADK GPR135 EDRF1 ACRV1 H4C2 LOC400084 IDI2-AS1 SOX1 LOC100287483 RPS24 CUL3 SBF1 KIF18A
LHX1 RPS15A AURKA CYLC2 TREX2 MORC1 RPLP0 RECQL5 EDC3 S100A5 RUNX2 SCN11A TDRD1 CEP152 JMJD6 ARHGAP6 SCLY FAM182B EMSY H4C13 KCTD2 RPL27 CPT2 GGA3 FSHR
PRPS1L1 SPAG7 ATXN3L H4C6 SHPK TOP3A P2RX2 RIT2 LINC01565 RPL30 F2RL2 PALB2 GTF3C5 GJA8 STIL GARNL3 EEF1G KHK CYP2F1 PDSS2 MTNR1A CSTF1 TRIM17 PAFAH1B2 ATAD5
CDC7 ZNF280B NAT8B DKFZP434A062 ZIC4 PRRG2 INVS GNAT3 CFAP410 TRMO INCENP TAF4 HS3ST3B1 SLC25A14 PFKFB2 NRDE2 YBX2 ZBTB7C HEXA-AS1 DOT1L TMEM186 GRIA4 RPSA NKX6-1 TOE1
IZUMO4 RPL7A MRPS10 CDC25C EPO GUCA1B E2F8 XIAP ADGRE3 POLDIP3 GEMIN7 WSCD2 PLK4 CSNK1G1 LOC647070 NPHS2 SBNO1 GALR1 COQ7 DNPEP TRPM3 QSER1 ADGRB1 THAP3 RPL9
ELL PHC3 EEF1A1 LIG3 CHML CNGB1 RPS3A ACTR5 ADORA1 NUP88 ATP12A MVK RPS2P45 KCNK7 SOCS3 MUC1 MTMR14 FSCN2 RPS6 AUNIP TCL6 DDX19A PNMA3 COIL H2BC14
ADAM5 RPS10 C10orf95 PEX16 OSM SNRPA1 NSD1 JAK3 HJURP TMEM212 HROB CCHCR1 DPF3 DMC1 NCAPG CRYGC CAPN5 FAM182A LINS1 TAF5 TBL1Y NCAPH2 PHEX FAM66D FANCA
